Compare Wild Db Islets GSE107489 1
Mus musculus, Enrichr library RNAseq Automatic GEO Signatures Mouse

Study: GSE107489
Set type: genes differentially expressed between conditions of a GEO RNA-seq study

Up-regulated or higher (250):
Clk2, Nqo1, Fam117a, Lrfn4, Commd7, Ark2n, Zfp830, Zranb1, Ccnt2, Gm5931, Pcyt2, Bag2, Gmpr, Fastkd2, Ugt2b34, Irf3, Hdac6, Lrrc24, Dact2, 4930442H23Rik, Chic1, Maz, Hps4, Cntrob, Hspe1,
Vdr, H2bc21, Zfp574, Gjd2, Klhl8, Pcyox1, Hs3st6, Ercc2, Homez, Tmx3, Itgad, E4f1, Impact, Csf2ra, Ranbp6, Tmem35a, Kctd13, Dnajb2, Mt2, 2510002D24Rik, Hspb8, Sgpl1, Zfp68, Trpm5, Magee1,
Dpp7, Hcn4, Zbtb24, D3Ertd751e, Akirin1, Polr3g, Btbd6, Anp32a, St13, Axin1, Wdr82, Rabep1, Rcor2, Eno2, Hmgcs1, Dnaja1, Zfp696, Ppp1r37, Vstm2l, Nxt2, Tnfaip8, Taf11, Surf2, Mns1, Hspb1,
Mfap1b, Nefh, Eepd1, Pgcka1, Phf1, Bahd1, Six4, Sp4, Tmem181a, Entr1, Spg21, Nuak1, Enoph1, Pptc7, Ica1l, Coq10b, Npr1, Rabepk, E2f5, Sertad3, Stx7, Rhpn2, Etv3, Asah1, Tgfbr1,
Tomm34, Dgke, Fosl1, Kcnj12, Anp32e, Rtn4, Gnpda1, Kcnh5, Esm1, Rnf34, Tbc1d10b, Igfals, Hnrnph3, Slc5a6, Nt5dc2, Msmo1, Rnf227, Dynlt4, Slc30a1, Wdfy1, Smug1, Snx21, Gm12397, Fhod3, Btnl9,
Rrp1b, Sfrp5, 2310022A10Rik, Sptbn4, Slc35d3, Rnf6, Vegfa, Svip, Coro1b, Retreg2, Cnst, Dbp, Mt1, Setd6, H2ac25, Kcnj11, Sphk2, Idi1, Ankrd10, Hspa1a, Tbc1d24, Morn4, G2e3, Impa1, Kif12,
Ppm1e, Gm14410, 2510039O18Rik, Elovl5, Josd2, Slc25a38, Rnase4, Atp6v1a, Usp11, Nacad, Ap3m2, St6galnac6, Mblac2, Lingo3, Tmem33, Prob1, Hsp90aa1, Kbtbd7, Terf2, Tef, Slitrk6, Hspa1b, Dhrs4, Gpbp1, Hdac9,
Zfp943, Klhdc8a, Tdrd6, Pfkl, Lgi2, Rragc, Mzt1, Dcaf13, Tjp3, Eif5a2, Ahsa2, Uap1l1, Ppm1b, Mpp3, Acss2, Atg4d, Cacybp, Mreg, Zfp748, Srek1ip1, Ints13, Hsp90ab1, Irf7, Flywch1, Isyna1,
Slain2, Mnmip1, Man2c1, Zfp788, Ssx2ip, Tapt1, Igsf11, Ier5, Nampt, Zdhhc2, Gm11992, Mvp, Bcar1, Gas2, Smim10l1, Tspyl4, Scnn1g, Gnai2, Hdac5, Ahsa1, Slf1, Gm14176, Zfp955a, Insig1, Pheta1,
Nr1h2, Necab2, Flcn, Thoc1, Ei24, Poli, Spns1, Wdr12, Thap12, Sirpa, Cox6a2, Dnajb1, Hspd1, Rnf2, Lrrcc1, Cdcp1, Lcmt2, Hmgb1, Rnf115, Glce, Bmi1, Tmod1, Zgpat, Hnrnpa2b1, Pthlh

Down-regulated or lower (250):
Clcn5, Wipi1, Dock4, Gm8492, Nhsl2, Tedc1, Gpc4, Ksr2, Mettl9, Tmem154, Itga9, Etv1, Txn1, Iqsec2, Fscn2, Slc2a6, Atp1a1, Rpl38, Mtus2, Parn, Tagln2, Trim9, Lgals3bp, Tox, Lmbrd1,
Trim66, Psma6, Zfp608, Nlrp3, Syndig1l, Tmed10, Septin11, Pdia3, Pcdhb22, Plec, Inpp5f, Il6ra, Thbs1, Rbm47, Runx1t1, Eny2, Sult1d1, Vil1, Nr4a3, Maml2, Sez6l2, Col4a2, Sorcs2, Afap1, Tnfrsf23,
Lrrc39, Spop, St8sia3, Ccdc162, Slc39a9, Selenom, Mthfd1l, Tpst2, Jmy, Gcnt2, Arhgef19, H13, Proz, Dnhd1, Alpk2, Tmem176a, Ldlrad4, Rps13, Reg2, Ndst1, Rfx6, Adamts9, Gca, Gnb4, Klrg2,
Sytl5, Hbb-bt, Rps29, Chid1, Epas1, Atp1b1, Cd47, Snap25, Slc7a14, Ush1c, Erlec1, Clip2, Nipal2, Pik3c2g, Ripor1, Baiap2l1, Cdc42ep4, Dnai7, Entpd3, Rgs2, Slc35b1, Abcc2, Slc30a7, C3ar1, Krt7,
Saxo6, Dnajc10, Rps28, Pld1, Smim14, Me3, Gabbr2, Tdp1, Ncstn, Ndufc2, Lcor, 5530401A14Rik, Rpl32, Sec11a, Slc17a9, Wdr90, Rpl3-ps1, 2610524H06Rik, Sec63, Pecr, Nme1, Muc4, Spcs3, Evi2, Pik3r5,
Sema5b, Eng, Elmo1, Gm5466, Alas2, Deptor, Cks1b, Tbc1d15, Tacc2, Cdc6, Nomo1, Kcnh6, Igfbp3, Paqr5, Nfatc1, Ano6, Bambi, Slc26a2, Ern1, Rabgap1l, Chic2, Gphr, Pigb, Ids, Plekhg1,
Wnk2, Pde10a, Dennd3, Ca8, Tcf7l1, Lrp1, Pgm1, Ttpal, Rps18, Cdk14, Mrs2, Dscam, Fndc3b, Pelo, Espnl, Gm26992, Sh3bp4, Gnat2, Cyyr1, Myo5a, Pex11g, Krtcap2, Rasgrf2, Abcb9, Lrrc8d,
Dhx40, Ssr4, Plcb1, Gm15737, Thrb, Fat1, Actn1, Usp50, Pabpc1l2b, Nfasc, Megf9, Hbb-bs, Ucp2, Gm15425, Grik4, Nphs1, Atg13, Slc41a2, Sema3f, Stt3b, Aplp1, Ptprn, Hs6st3, Pde3a, Pnma8a,
Anpep, Rpn1, Ppp1r10, Pced1b, Hba-a1, Gpd1, Pabpc1, Hba-a2, Cdh13, Dnai1, Rbm20, Gp1bb, Aff2, Atp5mf, Reg3a, Gm3383, Enpp2, Inava, A3galt2, Sgms1, Slc37a3, Rgs17, Galr2, Cers6, Cmas,
Nol4l, Myo5b, Hapln4, Col10a1, Mical2, Sorl1, Hgsnat, Msh3, Dab2, Pianp, Cstf3, Ica1, Dcx, Fkbp11, Bola2, Mcur1, Chek1, Lmf1, Ptprb, Cxcl2, Rgs9, Shisal1, Ralgapa2, Nedd4l, Tmcc3
